LJP006 BT20 24H-radicicol-0.12
Homo sapiens, Enrichr library LINCS L1000 Chem Pert

Set type: genes differentially expressed after treatment with a drug or compound
Resource: https://clue.io/

Up-regulated or higher (42):
ABHD4, ALOX5AP, APOC1, AQP3, ATP1B1, BAG3, BCL2A1, BLVRA, CA12, CBLB, CCL20, CDK19, COL1A1, COL1A2, COL3A1, DNAJA1, FAM13A, FASTKD5, GDF15, GDPD5, GLUL, HES1, HSPA8, JMJD6, KLHDC10,
KRT13, ME1, MKNK1, NUPR1, PRAME, RAPGEF2, RHOBTB3, RNASE1, SELENBP1, SERPINH1, SLC7A11, SORBS2, SPARC, STK17A, TMCO1, TMEM45A, VEGFA

Down-regulated or lower (42):
F3 JPT1 ANXA1 CAB39 MCM4 CXCL12 FABP5 PXMP2 CAV1 AREG EREG THBS1 SLC35F2 CCND2 TPM1 CD24 SLC39A4 SRSF6 OLFM4 CCN1 AMDHD2 EPCAM CRIP2 ID1 DKK3
PLAU PLEC CARD10 ITGB4 MAPK13 HERPUD1 PNP PHLDA1 TFPI2 TGFA ANXA3 OAT LGALS3 MYOF CD44 ALDH1A3 CEACAM6
